# CPC002 VCAP 6H-gliquidone-10.0

Organism: Homo sapiens
Source: Enrichr library LINCS L1000 Chem Pert
Set type: genes differentially expressed after treatment with a drug or compound
Resource: https://clue.io/

Up-regulated or higher (28):
HEMK1, DTNA, SLC30A10, NCK1, HAVCR1, BCLAF1, CPA1, PIN1P1, COL10A1, ESR1, NSUN5P1, CTSL, SRCAP, ARID4B, BMP1, SNHG20, COX7C, KCTD14, EXT1, CPA2, CAD, IL21R, SPINK2, PRR5, CACYBP,
LDB3, TGFB3, SLC38A6

Down-regulated or lower (21):
CDK2, NOL3, ACSBG1, ATRX, RETREG2, APEH, ACAA2, NFE2L2, CDKN2D, APOC4, CCND3, FEZ2, LYRM1, ARHGAP35, SNTB2, CDC42, BDH2, PGRMC1, MICALL1, CDC14B, SEC61A2
